Set: BD-31-AE17_0.01uM
Species: Homo sapiens
Database: Harmonizome dataset NIBR DRUG-seq U2OS MoA Box Gene Expression Profiles
Description: Dose=0.01uM, 1H-indol-4-ylmethanol, OPRL1 antagonist targeting OPRL1 (Novartis, 2773457)
Link: https://pubchem.ncbi.nlm.nih.gov/compound/2773457
Set type: drug perturbation
Association: gene-drug perturbation associations by differential expression of gene following drug perturbation
Measurement: gene expression by RNA-seq

Increased expression (1):
PPDPF
